# CRCGN012_HEPG2_24H:D23

Organism: Homo sapiens
Source: Harmonizome dataset Carcinogenome Chemical Perturbation Carcinogenicity Signatures
Set type: small molecule perturbation
Association: gene-small molecule perturbation associations by differential expression of gene following small molecule perturbation
Measurement: gene expression by L1000 assay

g-butyrolactone 2.45 um perturbation at 24 h in HEPG2 (Carcinogenome)

Increased expression (15):
- CBR3 (carbonyl reductase 3)
- MAMLD1 (mastermind like domain containing 1)
- GPER1 (G protein-coupled estrogen receptor 1)
- SIRT3 (sirtuin 3)
- CSK (C-terminal Src kinase)
- EPHB2 (EPH receptor B2)
- ABCC5 (ATP binding cassette subfamily C member 5)
- RIC8A (RIC8 guanine nucleotide exchange factor A)
- DRAP1 (DR1 associated protein 1)
- CHAC1 (ChaC glutathione specific gamma-glutamylcyclotransferase 1)
- SOCS2 (suppressor of cytokine signaling 2)
- SHB (SH2 domain containing adaptor protein B)
- ICAM1 (intercellular adhesion molecule 1)
- SV2C (synaptic vesicle glycoprotein 2C)
- RPA3 (replication protein A3)

Decreased expression (17):
CDKN1B, MRPS2, AARS1, CCNB2, PECR, OXA1L, CDC25B, ITFG1, EGF, GDF15, PCNA, FGFR4, PRPF4, RFC2, RPS6KA1, CCNH, RGS2
